Organism: Homo sapiens
Source: Enrichr library HDSigDB Human 2021
Set type: gene signatures collected for Huntington's disease research
Resource: https://www.hdinhd.org/

Genes (1501):
CLSTN2, OTUD7B, STX18, ATRX, CAMK4, EHD1, SDAD1, PRKCD, STOM, NTM, ELP2, TF, SLC9A8, TOR1A, RPLP0, ARHGEF12, UBE2D3, UTY, SUCLA2, PDPK2P, NNAT, ENOPH1, ZFYVE27, ZNF142, CYFIP2,
PCDHAC1, TOX4, GRIA1, RLIM, OXR1, WASHC2C, ANAPC5, EIF4B, PCDHA13, RSPRY1, NCOR1, APPL1, M6PR, ASF1A, RNF13, SUSD4, BCKDHA, PC, UCHL3, GPSM1, SIRPA, RHOT1, SMAP1, NPTX1, GLE1,
MFAP1, SNW1, CPD, PURB, PRKG1, ARPP19, EGFR, CBARP, ZNF771, HSP90AB3P, TUBG1, PROM2, ZNF333, PDE4B, ARL5A, PPP1R17, HACD2, CDK4, PAPOLA, PUM3, SSB, CA7, PCM1, TMED7-TICAM2, H2BC21,
KANSL2, PLAA, SPCS3, MRPS9, SRP19, PDE6D, ANKRD13C, SLC25A29, PTDSS2, CIPC, AP1AR, FUT8, SEPTIN11, SHMT2, PSMA7, THAP12, EI24, PSMA5, ZDHHC14, RHOU, TUBA8, PCDHA8, TSPAN17, SPEG, MDH2,
GTF3C2, FAR1, PLEKHH3, UBXN4, KCNMB4, PRP4K, GTF3A, TM2D1, RNF10, DCP1A, ASH1L, KIF5B, CTDSP2, DCAF8, NRDC, UBE3C, GPHN, ATP6V0A2, SMC1A, CCNL1, BRD4, PLCB3, ST8SIA5, KPNA1, CEACAM21,
TFAP2B, CCND2, PHKG1, CCDC107, CACUL1, POM121B, IGFBP6, CBX6, DHX16, UBB, SPPL2A, PPAN-P2RY11, PHC2, TSC1, MBD1, PHIP, MED1, ALDH1L1, XAB2, YBX3, SPNS2, MAN1A1, PCID2, PELI1, PEX13,
STAP2, SMC5, FBXW5, KCNC1, TBL1Y, TGM2, CAMK2G, SMAD2, JOSD1, SKI, COPS4, CACNA1G, VPS26A, EVI2A, FECH, ADAM23, AK4, TDRD3, AGGF1, ACO2, SRPK2, MKLN1, B3GNT5, CST3, PTN,
SEC61A1, AMY1B, HERC1, KCNIP1, NCOR2, NAPA, MALAT1, USP3, ALS2, SDC1, MRPS22, CAB39L, RALA, CCM2, GLRX2, TRIM2, SACS, CELF1, UGGT2, KIT, LETM1, CIZ1, GALNT1, KCTD12, SYNE1,
KIFAP3, HSP90AA1, BSG, WNK2, ARMC5, SPTAN1, MPRIP, ZBTB14, SMARCD3, GUK1, TRIM24, NBN, EN2, PIK3C2A, EHMT2, MPZL2, SCO2, PXN, FNBP1, ZRANB1, PDF, VCF1, SCN1A, RUFY2, PRPF40A,
PA2G4, KCND2, CITED4, DALRD3, YY1AP1, FHIP2A, UBA3, NFIC, TMED9, RAB2B, LRRC4, AMPD2, NFATC3, IPO5, SLC4A4, GCLC, MMP17, MYDGF, CHN2, ISYNA1, ATAD3C, PIGQ, H2AC18, DDX6, ANKRD17,
CNOT1, CAB39, ARID1A, CERT1, JDP2, PPP2R5B, GNA13, UBAC1, EPHX1, BBS2, ARIH2, TMED4, LRWD1, TMEM41A, DGKZ, ZMYM6, CTCF, SBF2, AGFG1, CDC50A, CTR9, ERLEC1, SEZ6L, PSMA1, ABCA3,
YTHDF1, STK24, RNF19B, KLC1, JKAMP, SMARCA4, NUP133, GRB2, UBE2K, HES5, ING2, GFM1, ADCY8, VWA8, SNX5, TERF2IP, ARPC1A, DEXI, PCSK6, STT3A, ELAVL1, FGF11, ID4, PPARGC1B, H2BC13,
TTL, MED28, CUL9, WASF1, ZMYM5, METAP1D, TIAM1, NTN1, NFIL3, SSRP1, MRPS24, KIAA0513, RIT1, SMYD2, ATAD3B, MRPL1, LTN1, LIG3, FBXW7, IMMP1L, PRKACB, MAU2, TMEM245, ZC3H15, AK4P3,
SPART, DOCK9, SPG11, GRIA4, ERP44, MLH1, CACYBP, BRIX1, RPGR, DSCAM, NUCLEOLIN, RRP7A, MCRS1, TRA2A, KDM5A, PHF20, MSRA, SGCB, DVL1P1, BSDC1, SRI, TMEM33, PLEKHA1, DEK, ATG101,
PPP1R14B, KLF7, AOX1, DHX36, LEPROTL1, SEPTIN4, NT5C3A, NME2P1, UBE2W, RGS8, NR2F6, MANBA, SFSWAP, GPRC5B, PDE1C, NAB2, CLPTM1L, AMY1C, PITPNM1, ANK3, SLC38A10, UVRAG, PCDHA11, ABHD8, RALBP1,
SAR1A, KCTD1, NR2C2, EIF3CL, MAPK9, ITGA7, TIAL1, RCC2, GNPDA2, TRPC3, PAN2, SRGAP3, SH3GLB2, ITGB1BP1, TNRC6B, ANAPC4, SMC6, ICAM2, CAND1, CSNK2A1, SLC44A2, LRRK1, WASHC3, MAPKAPK5, TTYH1,
GON4L, SELENOW, ZFP91, TBCE, ATP1A1, FASTKD2, DLGAP4, BTBD10, ALDOA, PTPRM, ST3GAL2, GMFB, H3-3A, SESN3, EIF3L, ACBD3, CHD4, SLC6A1, RNF130, NEUROD1, FUBP1, IQGAP1, BLVRB, WDR33, RANBP9,
TNFAIP1, STX6, KITLG, COA3, ATP11A, LONP2, PFKFB3, NPHP3, UBA2, DOP1B, EDC4, CDK11A, ATG3, EFCAB14, COPB1, WBP4, NAPB, IFI27L2, HOMER3, DHX32, CNNM1, LDHA, CALB1, NAT8, CCDC91,
DCPH1, MVP, IGHM, VWF, DYNLT3, IAH1, SEMA7A, MLPH, IFT74, MGLL, WIPI1, CCK, SRGAP2, BECN1, COPB2, SFR1, PDE9A, USP8, ATP6V1H, CXCL14, CD24, CYP27A1, CTNNB1, IRX3, RBM10,
KCNIP4, CCNL2, TARBP2, MARVELD2, LAMB2, MED23, OTUD7A, ZBTB22, KCNMA1, POLR2F, ODR4, GLO1, H3C14, FAM120A, WDR48, SNRNP40, SNRK, MKRN1, SLC20A1, MYH9, SLF1, ECE1, NEU1, TNRC6A, SYNE2,
H2AC20, DENND4C, TM9SF2, INPP5A, MYO6, C1QTNF4, FBXL3, ERGIC2, MAP3K7, CDH22, EIF3J, PDXDC2P, TPRA1, CNDP2, PDCL, MYO10, NCBP2, VTN, HNRNPA3, SCRIB, RTN2, NRF1, ILKAP, UNC45A, ICE1,
BNIP1, SPTSSB, GKAP1, AAR2, RNF126, PDLIM5, NAXE, CXCL12, IKBKB, WDFY3, EBP, FCGR2C, ITGB5, CMC4, PTPN2, POLR3C, RBM5, C1QL3, GPR37, RDX, STRAP, ARID4B, EML5, BOC, TRAF3IP2,
ADAM10, CACNB2, DNER, GNL2, SPRED1, ZFP62, BCL11A, DLAT, CAD, KCNQ2, AKAP9, SRSF10, ZSCAN21, EIF5, PCDHA10, GABRB1, TRIP12, NAA15, SEC63, TRIM62, LAMTOR1, PCDHA3, AKAP8L, SPSB3, UNC13A,
CALU, ELF2, NABP1, ZFP36L1, AUTS2, PCDHA2, TCF3, ANAPC1, PI4KA, RREB1, LRRC2, SENP2, POLI, CISD1, SHPRH, SNRNP48, ABCC8, LENG1, CASQ2, PPP2CA, SPSB1, PLXND1, BAZ1B, BAIAP2, DMTF1,
PDE4DIP, CTNS, H3C13, RPLP0P6, NUP58, RPL22, IDE, XIAP, HSP90AB1, CCDC90B, SYNCRIP, PCMT1, COPG1, SIRAL1, LRP1, BPTF, MBD6, MRPL15, CFLAR, TP53RK, PRL, SLC9D1, CEBPZ, BIRC8, RETSAT,
PLIN3, RMDN1, PLEKHO1, CXXC5, RAB14, TAB2, GNB2, HLF, PPP4R3B, SLC66A2, DAP, GOLGA4, ACRBP, PARM1, CDK16, ROCK1, CPEB4, ATP13A2, C1QTNF12, SLC15A2, TM6SF1, NCBP2L, COX6B2, KCNC4, HIPK2,
JAK2, DAB1, SKP2, FYTTD1, TRIP11, SLC6A8, H3C15, FNBP4, UBE2A, PRR14, TUBB2B, TRA2B, TUBB2A, ZNF428, MAP3K12, ADORA1, ANK1, FUT9, MAP4K3, MAGI2, DDX3Y, POLR2E, COQ5, ARRB2, STK4,
GLUL, FAM193B, GCDH, RNF6, CCNH, PCDHA9, RABEPK, WAC, NKAIN1, SIRPG, SF3B1, LCAT, TSPAN13, SGMS1, TJP1, PUM1, FIP1L1, GNPNAT1, HNRNPLL, BFAR, BAD, ABAT, MYBBP1A, PCDHA6, NME2,
SCAF11, TMEM109, TRIM37, KHDRBS1, PIAS2, MRPL3, ARRB1, TRUB2, RFXAP, ABCB1, IPO11, CLCC1, H2BC7, RABGEF1, SARS1, DCUN1D1, BMS1, GLRX3, RGCC, TSPAN6, EGLN2, SLC39A3, EPRS1, UBC, PGAP2,
MAP1LC3B2, ALDH9A1, PAGR1, TAFA5, EPS8L1, PRRX1, LMAN1, HNRNPU, SELENOS, TBL1X, PLXNB2, LMCD1, LY86, SBNO1, NFU1, JAK1, ABR, ADNP, AGT, CLCN2, MAP3K3, NHSL1, HSP90AA4P, DDX3X, PTPN12,
LUZP1, CFP, TESK1, SGIP1, TTC14, AGO2, PIAS1, TOMM20, H2AC8, GCLM, ZNF790, GALNT2, TMEM68, ST6GAL1, NAP1L1, NPC2, ACTN1, YBX1, LPIN2, FASTKD1, BOD1L1, THRSP, DBNDD2, TCOF1, SLC13A3,
ZBTB46, HSPA9, RALGPS2, CA8, LAMP2, ATP2A2, MAST1, POLR3K, SAP30L, LARGE1, MDK, UBTF, R3HDM1, KNOP1, LHPP, CSNK2A2, ATP5PB, ARHGAP5, TAPBP, ELOC, CMYA5, CNOT4, REX1BD, PCBP4, BMP1,
PTPRK, GPI, LRRC49, COG6, TARDBP, CTSH, EIF4E3, RBM42, BNIP2, SIRPB1, FAAP20, BNIP3L, AMBRA1, LHX1, GGPS1, AGTPBP1, FUCA1, ATL2, CNN3, MAP7, MARK3, KCNAB1, NUMB, EIF3C, PAK2,
DPM1, ANXA6, ZNF644, GAD1, NEK4, EMC3, STRBP, RGS16, TPR, BACE1, TMPO, CD99L2, MYO5A, NOMO2, DHRS4L1, COX7C, CCDC50, WDR13, ZCCHC7, MAPK12, UBE4B, PXK, CKS1B, PIP4K2A, LARP7,
SCRN3, TWSG1, MBD3, CLEC16A, TOB2, KATNB1, LARP1, VPS53, SF3A3, OLA1, THY1, LYSMD3, NOCT, RNF185, ATP6AP2, HAUS3, SESN1, AMY2B, CHMP3, SELENON, PTPRZ1, PARD6A, DHRS4L2, EVI5, MBD2,
MTOR, GSDME, LANCL1, ADD3, ATP2B2, SAFB, ACAD11, UBE2D2, NRK, DUSP1, SMAD4, TDRD7, THOC3, KDM8, MTPN, HABP4, MEF2A, RDH5, FBXO45, PGD, TADA3, KIF5C, PPP2R3B, STMN1, SGF29,
TYRO3, SRPRB, H3-5, PRKAG1, H2BC5, VPS37C, DNAJC24, EGR1, AMY1A, DNAJC14, ABCD2, INPP4A, BCR, GRIA3, AATF, ELOVL5, ZFYVE21, PELO, SLC38A2, KDM1A, RAF1, FGF12, NKTR, IFI27L1, LIMA1,
FNDC4, NDST3, CCDC88A, SH3GLB1, FMOD, GMCL1, YIPF2, GDE1, PRR5, SIAH1, ZFYVE26, TPM3, DHPS, CRYAB, FBRS, VSNL1, H2BC8, ZNF746, RUNDC3A, CDC5L, BCAR1, GNAS, NPEPPS, PCP4, VMP1,
NCKAP1, NDRG1, TM2D2, OLFM3, NSMF, PRPF38A, GBA2, CCNT2, WDFY2, SBK1, BRK1, MROH1, CPSF3, ABCE1, IL22, SERPINF1, SYT9, HUWE1, GDPD5, ETF1, OPA1, SLC33A1, FOXK2, AIFM1, ZFR,
TMX2, CLU, ARHGEF10, UBXN2B, FGFR1OP2, CHTOP, IFT38, CSNK2A3, PCDH20, MAPRE2, TAF10, ALAD, STX4, B4GALT4, PLCB4, PEA15, ABHD6, SELENOM, MTERF3, ZFAND3, ACAA1, NREP, SUPT5H, KMT2A, EEF1AKMT1,
GTF2I, ATG5, GANAB, GALNT11, ARMH4, RELL1, ZNF445, GNAO1, REEP6, RAB2A, MTCP1, FOXO3, RNF103-CHMP3, ATG12, PHKG2, SPTBN2, ZFP64, POM121C, LTA4H, NUBP2, MRPS7, ATAD3A, PDPK1, PFKFB2, ARPC5L,
DAP3, ZNF768, NME1-NME2, SRSF4, PSMA4, LRRFIP2, RASL11B, SNAPIN, KIF3A, DDB2, RPL7L1, ATOH7, RPE, ADH5, ESF1, ABTB1, SP4, NRCAM, RPEL1, VPS26B, TMEM38A, RABL6, YAE1, UBE2V2, EFTUD2,
TJP2, SERP1, VAPA, ASPH, TRAP1, CRNKL1, H2BC11, TBC1D17, MLEC, GDI2, AK3, TIA1, ELOF1, ARAP2, PCBP2, SLC14A1, EEFSEC, YWHAQ, TMEM184C, MOB1B, NMT1, GOLM1, KANK3, NT5M, ZFP2,
PPM1B, DNAJC3, ZNF740, EPN2, EPB41L1, ABLIM1, CHERP, PKP4, ACTR1A, SLC44A1, HAGH, ELOA, NUDC, LUC7L3, SMARCA5, ZNF598, PTPRR, RABEP1, ADGRB1, DHX30, CAMSAP1, ABCF1, SLC60A1, CTSA, TUG1,
MLXIP, DVL1, IFI27, STAU2, DOC2B, PLXDC1, VCAM1, TPP2, BLOC1S1, CDC42EP4, DDX50, MKRN4P, TMEM205, PSPH, CDK2AP2, KRAS, ADRM1, B3GALNT2, MRPL43, TCF4, RESF1, ORC4, BTF3L4, CCDC120, ATF2,
CERK, TTC8, CWC22, RPS6, MKNK2, IER2, HCN1, SHF, PLA2G7, ASRGL1, ZFYVE16, EMC4, PAICS, KTN1, SAMM50, PPP1CC, TRAPPC5, STK17B, GNG13, MACF1, MCM3AP, CAMK1D, TRABD, NOMO3, USP38,
PPAN, TSPAN14, TGS1, HSPA14, PSMD11, FKBP2, GTF2IRD1, ZMAT3, ZMYND8, TRIM23, ID2, ADARB1, POLB, SUN1, QSER1, CLK1, USP1, ODF2, CAAP1, VPS41, ARHGAP35, DNPEP, KCNJ9, RTCB, PDAP1,
WASHC4, RWDD4, PPIL2, USP36, ANAPC16, STRN3, DNAJC2, ANKRD28, DCK, PPARGC1A, ANXA7, RMND5A, COPS2, PPIB, CDK11B, CDC23, TBCD, PSMD14, TTI2, DPP8, SLC20A2, HSPB8, MRPL12, CACNG5, PUF60,
TIMM50, PCDHA1, AEBP2, RNF123, UBLCP1, HBP1, ITPR1, MICAL1, G3BP2, GALC, AP3M1, GIGYF2, FAM91A1, WIPI2, LINC-PINT, PCMTD2, ITIH5, GRPEL1, PPP3CA, CACNB4, MARCKSL1, HPCAL1, PGP, SEC62, PLPP3,
AFF4, SLC2A1, PCK2, CLCN1, IFT122, HSPA4L, DHRS4, ATF6B, ZNF706, KCNK1, ABHD12, RB1CC1, PCF11, TNPO3, FAM76B, ITGA3, SMPDL3A, ALG5, ORC3, TTC4, EIF1, TIMP4, TANC1, CRHR1, DAB2IP,
ETNK1, CACNA1C, RMDN3, TARS2, IGFBP5, FBXL15, FAM107B, PPIG, GDF10, POLR1C, STT3B, MTSS1, PI4K2A, ITPKA, H2AC4, AMMECR1L, PPP1R1B, CHD8, GAK, OLFM1, SYCP1, EDF1, CA4, PCBP1, DTYMK,
MMD, WDR12, PPT1, DRG2, ESCO1, RFC1, GNGT1, SEC23IP, AP2A2, WLS, DNMBP, HNRNPF, CEP104, DERL1, PRPF3, PCDHAC2, SCAF4, CHFR, H2BC6, ABHD17A, TIMM44, SPECC1, TTC3, FCGR2A, SUZ12,
STUB1, ULK2, RNF19A, PCDHA4, RPN1, TWF2, ACBD6, POM121, LZTR1, ZZZ3, DDX47, MRPS6, WRNIP1, ICMT, CLASP1, SAR1B, MTMR9, GMCL2, RSRC2, ISCA1, BROX, ZNF467, SUSD6, EEF1D, AMY2A,
FAM174B, TMT1A, COG1, RDH11, KDM6A, GCC1, PLTP, KDM4C, PCDHA5, CAPRIN1, H2AJ, CLIP1, ARPC2, BAG4, TRRAP, GRK5, PDRG1, LIMD1, MAP1LC3B, ATR, IL6ST, GTF2F2, FCGR2B, SPAG5, MSL1,
NCK1, PLVAP, GOLPH3L, POLDIP2, RHOBTB2, GNAI1, DDX39B, ZFAND2B, EIF2S1, RBM25, KIF3B, WSB2, UTP25, GPS1, APBB2, LRIG1, AKT2, FHIP1B, EVL, MAP4K5, WWP1, KDM3A, UQCRC2, DBP, BCLAF1,
WNK1, HERC2, DIPK2A, LUC7L, LAMB1, RRP7BP, GPC1, LGALS1, BRPF1, NUP54, SLC12A2, PPP2R5C, BRD7, FAM20C, PCDHA7, PDXDC1, NUP50, EIF3A, RAB23, STAT2, EAPP, TAB3, ARHGEF3, TM9SF3, RIOK3,
DCLK1, LZTS2, KALRN, MGP, CZIB, NLK, PCMTD1, IPO4, CUL3, COL18A1, SRSF2, PEX3, ZCCHC14, CSGALNACT2, CREG1, MED12, FASTKD4, EED, SLC30A6, KAT2A, ECPAS, SORL1, SND1, SMIM14, PSIP1,
RGS3, NAT8B, HIGD1C, DHX9, RBM39, HNRNPAB, CDIPT, AP3D1, CBLN1, CLOCK, TIMM13, SNX21, TPRKB, MTDH, ARL3, DDX1, P4HA1, ATP13A3, ZNF136, KAT2B, KRI1, ZNF260, LINC02210-CRHR1, RAB4A, HTRA2,
CEBPB, YIPF5, PAXBP1, NCAPD2, GADD45B, EXTL3, HNRNPUL2, GNA11, HS6ST2, CAMK2B, GMPPA, NOMO1, ID3, STMN2, H2AC19, LPGAT1, RYR2, TST, CYTH3, CACNA2D2, PHGDH, H2BC10, SEC24B, ACP1, CDK8,
GDPD1, DUSP10, TMED7, EMSY, INHBB, TMED2, NDUFAF4, YY1, AIMP1, GABBR1, TAF1C, RBMS1, H2BC4, MUS81, DYM, WASHC2A, CD302, JAM2, NEK9, BZW1, TMEM35B, PUS7, GLI1, XRN2, KCNC3,
TARS1

Gene set: Genes Down-Regulated In Expression In Cerebellum Of Spinocerebellar Ataxia 1 Mice GSE9914
Study: GSE9914
